Organism: Homo sapiens
Source: Enrichr library LINCS L1000 Chem Pert
Set type: genes differentially expressed after treatment with a drug or compound
Resource: https://clue.io/

Up-regulated or higher (70):
ADA, ADK, ADRA1A, APBA1, APOE, ARHGEF10, ATP2B3, ATP6V0E1, BAHCC1, BAZ2A, BCR, CA3, CACNA1C, CAMK2B, CCND2, CD44, CDK17, COPZ2, CTTN, CYP3A43, DECR2, DMWD, DNAJC22, DPT, DUSP22,
EEF1D, EFCAB11, EPAS1, HEG1, HSBP1, IDH2, IL27RA, ITGB2, KLHL21, L1CAM, LAMB4, LMO4, LMX1B, LOX, MIS18A, MTCL2, NEU2, NPM1, NPM3, NQO2, OGFOD1, OPRM1, OTOF, PLXDC1, PLXNA1,
PNP, PROS1, PTGES, PTK2B, RAB11A, RIMS2, SIKE1, SLC26A1, TMT1A, VIPAS39, ZNF443, ZNF93, ZNHIT1, ZP2, ZPBP, ZRSR2, ZSCAN12, ZSCAN16, ZYX, ZZEF1

Down-regulated or lower (54):
- ANPEP (alanyl aminopeptidase, membrane)
- EHBP1 (EH domain binding protein 1)
- CASKIN2 (CASK interacting protein 2)
- TOPBP1 (DNA topoisomerase II binding protein 1)
- TUBB6 (tubulin beta 6 class V)
- LIPA (lipase A, lysosomal acid type)
- STAT5B (signal transducer and activator of transcription 5B)
- FOLH1 (folate hydrolase 1)
- CTRL (chymotrypsin like)
- HAND2 (heart and neural crest derivatives expressed 2)
- BECN1 (beclin 1)
- DDX3X (DEAD-box helicase 3 X-linked)
- PGGHG (protein-glucosylgalactosylhydroxylysine glucosidase)
- TM9SF3 (transmembrane 9 superfamily member 3)
- ZNF586 (zinc finger protein 586)
- NT5DC2 (5'-nucleotidase domain containing 2)
- CDKN1A (cyclin dependent kinase inhibitor 1A)
- EIF4EBP1 (eukaryotic translation initiation factor 4E binding protein 1)
- H3C8 (H3 clustered histone 8)
- CES3 (carboxylesterase 3)
- ADAM5 (ADAM metallopeptidase domain 5 (pseudogene))
- ATP7A (ATPase copper transporting alpha)
- ASGR1 (asialoglycoprotein receptor 1)
- CACNG2 (calcium voltage-gated channel auxiliary subunit gamma 2)
- RLBP1 (retinaldehyde binding protein 1)
- ZNF132 (zinc finger protein 132)
- ERBB2 (erb-b2 receptor tyrosine kinase 2)
- RBM15B (RNA binding motif protein 15B)
- MYL9 (myosin light chain 9)
- E2F4 (E2F transcription factor 4)
- RAI14 (retinoic acid induced 14)
- CNOT4 (CCR4-NOT transcription complex subunit 4)
- TXNL4B (thioredoxin like 4B)
- FLT1 (fms related receptor tyrosine kinase 1)
- DHX9 (DExH-box helicase 9)
- ADCY1 (adenylate cyclase 1)
- COMMD4 (COMM domain containing 4)
- JMJD6 (jumonji domain containing 6, arginine demethylase and lysine hydroxylase)
- CALCRL (calcitonin receptor like receptor)
- IL1A (interleukin 1 alpha)
- DUSP4 (dual specificity phosphatase 4)
- ARL1 (ARF like GTPase 1)
- TMEM267 (transmembrane protein 267)
- GAP43 (growth associated protein 43)
- DUSP3 (dual specificity phosphatase 3)
- FXYD3 (FXYD domain containing ion transport regulator 3)
- GTF2A2 (general transcription factor IIA subunit 2)
- ATP8B4 (ATPase phospholipid transporting 8B4 (putative))
- DBR1 (debranching RNA lariats 1)
- LSR (lipolysis stimulated lipoprotein receptor)
- DECR1 (2,4-dienoyl-CoA reductase 1)
- PAFAH1B3 (platelet activating factor acetylhydrolase 1b catalytic subunit 3)
- CDC14A (cell division cycle 14A)
- ACTB (actin beta)

Set: CPC013 MCF7 24H-s1148-10.0
